# Profile Cd95 Activating Antibody-Treated GSE101822 1

Organism: Mus musculus
Source: Enrichr library RNAseq Automatic GEO Signatures Mouse
Set type: genes differentially expressed between conditions of a GEO RNA-seq study

Up-regulated or higher (250):
Pbld2, Lgals4, Wdr81, Stard8, Slc25a11, Cfap20, Plekhg5, Tomm40l, Rab3ip, Fahd1, Clmn, Shmt1, Zfp1006, Oaf, Acsl1, Rbm47, Fn3k, Arvcf, Zfp629, Pdk2, Kdsr, Ppm1k, Dmac2, Plekhf1, Mtx3,
Gys2, Phaf1, Ces1f, Pigc, Scap, Cyp7a1, Acot12, Hdac11, Mlycd, Ndrg3, Mtarc1, Calcoco1, Glyat, Ahcy, Gpr12, Gorasp1, Rnf152, Msrb2, Ak2, Gm2011, Atxn2, Adi1, Dhtkd1, Cebpa, Tk1,
Gna12, Sec14l2, Mast3, Aldh8a1, Fbxo32, Acy3, Sbk1, Adipor2, Zkscan14, Pth1r, Gne, Dixdc1, Pctp, Lrig3, Casp6, Atg14, Nadsyn1, Fmo4, Hyal2, Zfp750, Zfp358, Grem2, Fbxl18, Ranbp10, Trim65,
Coq9, Selenoo, Actr6, Mpzl2, Afmid, Bbox1, Cpsf4l, Slc29a1, Slc38a4, Cpped1, Spata2l, Slc2a2, Elmod3, Gpank1, Faah, Foxp2, Hcn3, Irf6, Stard7, Slco2b1, Npc1, Prob1, Upp2, Paqr7, Esrra,
Rab17, Hnf1a, Thap11, Chdh, Acot4, Marveld1, Slc10a1, Galm, Zfp467, N4bp2l1, Sirt3, Gabarapl1, Aspa, Tmem143, Hadh, Ppargc1b, Mrpl9, Gm11437, C130074G19Rik, Dhdh, Ift46, Prkcz, Hlf, Acy1, Cyp2g1,
Aqp11, Slc35b2, Sdr39u1, Kcnn2, Letmd1, Sphk2, Fam20a, Klf15, Slc2a9, Hykk, Ppp1r3b, Slc6a12, Suds3, Lrp4, Ranbp3l, Mepce, Grpel2, Rbpms2, Slc46a1, Wdr31, Tob2, Optn, Tmie, Btbd2, Slc25a42,
Fam13a, G6pc1, Slc35e2, Abcc6, Mycl, Zfp385b, Tmem126b, RP23-234F23.1, Tmem184a, Snx21, Abcg5, Zfp768, Ttc23, Smad9, Decr2, Rnf167, Dcaf6, Zfp395, Fbxo3, Tmem37, Pklr, Hpgd, Asrgl1, Fgfrl1, Cbx2,
Slc25a34, Pfkm, Abcg8, Dlg3, Cnppd1, Mcm10, Acot3, Dhrs7l, Mtif3, Sorbs3, Olfml1, C1rl, Cyp2d37-ps, Fbxl20, Sptbn2, Arhgef18, Sult1c2, Hps4, Clec2h, Sord, Slco1a4, Sephs2, Mthfd1, Dyrk1b, Dhfr,
Cimip3, Zfand1, Tmem201, Slc16a7, Grb7, Glt1d1, Fbxo21, Atoh8, Rad51d, Ca5a, Slc8b1, Fads1, Spns2, BC004004, Nr1i3, Cmtm8, Agtr1a, Crebrf, Mcc, Abhd14b, Ptdss2, Nudt16l1, Pheta1, Lims2, Ppp1r3c,
Trak1, Pex26, Miga2, 2610528J11Rik, Aagab, Mn1, Haus4, Prpsap1, Ccdc28a, Cirsr, Brd3, Tbc1d30, Lpcat3, Stard5, Smarcd2, Prlr, Shpk, Hectd3, Bcat2, Them4, Zfp444, Brap, Wdtc1, Nr1h4, Nr2f2

Down-regulated or lower (250):
Abcb1b, Abcc1, Abr, Acod1, Actg1, Adam8, Adamts4, Adamts1, Akap12, Alpk1, Angpt2, Anxa2, Apobec1, Arid5a, Asprv1, Bcl2a1a, Bcl2a1b, Bcl2a1d, Birc3, C5ar1, Capg, Casp4, Ccl11, Ccl2, Ccl4,
Ccl6, Ccl7, Ccnd2, Ccrl2, Cd14, Cd300lf, Cd38, Cd53, Cd55, Cd83, Cd86, Cd93, Cdc42ep2, Cdh5, Ch25h, Chst11, Cish, Clec4d, Clec4n, Cnn2, Col4a1, Cotl1, Coxfa4l3, Cpne8, Creb3l2,
Csf1, Ctps1, Cxadr, Cxcl10, Cxcl16, Cxcr4, Cyrib, Cytip, Dcn, Dusp16, Dusp2, Dusp5, Dusp8, Ecscr, Eif2ak3, Elf3, Emilin1, Emilin2, Emp3, Ereg, Ets2, Ezr, Fgr, Flna, Fosl2,
Frmd6, Frzb, Fst, Fxyd5, Fyb2, Gfpt2, Gimap4, Gja1, Glipr2, Gls, GM10718, GM10800, GM10801, Gm7694, Golt1b, Gpr137b, Gpr35, Hcar2, Hcls1, Heg1, Hivep3, Hmox1, Icam1, Ifitm1, Ifrd1,
Igf2bp2, Ikbke, Il1rn, Iqgap1, Irak3, Irf8, Itgam, Itgax, Itpkb, Itpkc, Jak2, Kctd3, Klf6, Klf7, Krt18, Krt8, Lacc1, Lcn2, Lgals3, Lilrb4a, Lilrb4b, Lims1, Litaf, Lrrc8b, Ly6g,
Lyz2, Mamld1, Mamstr, Map3k8, Map4k4, Map7d1, Marcksl1, Mcam, Mcemp1, Metrnl, Mical1, Mid1, Mmp12, Mmp13, Mrgpra2a, Mrtfa, Msn, Msr1, Mx2, Mxd1, Myd88, Myh9, Myl12a, Napsa, Nes,
Net1, Nfkb1, Nfkb2, Nfkbie, Nlrp3, Myc, Nop58, Olr1, Osmr, P2ry10, Pakap, Palld, Pde4b, Pea15a, Pfkfb4, Pfkp, Pgm1, Pgs1, Piezo1, Pkm, Plagl1, Plau, Plaur, Plek, Plekho2,
Plscr1, Ppl, Ppp1r18, Prmt2ip, Ptafr, Ptpn1, Ptpn2, Pvr, Rab8b, Ralb, Rcan1, Rel, Relb, Rell1, Rhbdf2, Rhob, Rhoc, Rnd1, Rock2, Runx1, S100a11, S100a8, S100a9, Saa3, Sdcbp,
Sell, Sema4c, Sema4d, Septin11, Serpina3f, Serpinb6b, Sh3pxd2b, Slc15a3, Slc16a3, Gda, Slc37a1, Slc7a1, Slco3a1, Slfn2, Slfn4, Sntb2, Sowahc, Sptlc2, Srgn, Srxn1, Steap4, Sting1, Stk10, Synpo, Tagln2,
Tfe3, Tgfb1, Tgm2, Thbs1, Tifa, Timp1, Tlr2, Tmem39a, Tnfaip3, Tnfrsf11b, Tnfrsf12a, Tnfrsf21, Tnip1, Tpd52, Tpm1, Tpm4, Tsc22d2, Tubb6, Upp1, Vasp, Vcam1, Vsig8, Wdr1, Wfdc17, Zswim4

Study: GSE101822
